TSHZ3 SIRNA MDAMB231 HUMAN GSE79586 RNASEQ UP
Homo sapiens, ChEA3 benchmark signatures

Content: genes that go up after a single transcription factor is knocked out, knocked down or overexpressed (GEO study)

Genes (416):
ABCA1, ABCE1, ACLY, ACSL4, ACTN1, ACTR3, ADAM19, ADAM8, ADGRF5, AGPAT3, AKR1B1, ALDOA, ANKRD52, API5, ARCN1, ARF1, ARF3, ARF4, ARL5B, ARPC5, ASPH, ATP13A3, ATP1B1, ATP2A2, ATP2B1,
ATP5F1B, ATP6V0B, AVL9, AXL, BAG6, BAZ2A, BHLHE40, BIRC2, BIRC3, BLTP2, BNIP3L, BRWD3, BTN3A3, BZW1, CACUL1, CALM2, CALM3, CALR, CALU, CAND1, CANX, CAP1, CAPN2, CAPZA1, CCN1,
CCT2, CCT3, CCT4, CCT5, CCT6A, CCT8, CD2AP, CD44, CD74, CD82, CDK6, CDKN1A, CELF1, CEMIP, CERS2, CHST11, CKAP4, CLDN12, CLDN4, CLDND1, CLIC1, CLTC, COL13A1, COL5A1, COLGALT1,
COPZ1, CORO1C, CSDE1, CSF1, CSF2, CSNK1A1, CTSD, CXCL1, CXCL8, CYCS, DCAF7, DCP2, DDIT4, DDX21, DDX5, DEGS1, DICER1, DNAJB6, DNAJB9, DNAJC10, DRAP1, DST, DSTN, DYNC1H1, E2F7,
ECE1, EDEM3, EFCAB14, EFHD2, EGFR, EHD1, EHF, EIF1, EIF2S2, EIF3M, EIF4A1, EIF4EBP2, EIF4G1, EIF5A, EMP1, ENO2, EPRS1, EREG, ERO1A, ERRFI1, ESYT2, FAM3C, FLNB, FLNC, FNDC3B,
FOSL1, FTH1, FTL, FUT8, FXR1, G3BP1, GALNT1, GALNT10, GALNT2, GAPDH, GARS1, GCNT2, GFPT1, GHITM, GOLGA4, H3-3B, HBEGF, HEG1, HIF1A, HINT1, HIPK3, HLA-DRA, HLA-DRB1, HM13, HMGA1,
HMGA2, HMGCR, HMGCS1, HNRNPA2B1, HNRNPA3, HNRNPC, HPCAL1, HSP90AB1, HSP90B1, HSPA4, HSPA5, HSPA8, HSPA9, HSPD1, HSPH1, HUWE1, HYOU1, IARS1, IBTK, ICAM1, IER3, IGF2R, IL6ST, INSIG1, IPO7,
IRAK1, ITGA2, ITGA5, ITGB1, JPT1, KIF5B, KPNA2, KRT19, KRT80, LAMB3, LAMC2, LAPTM5, LASP1, LBR, LCOR, LDHA, LDLR, LMNA, LRRC59, MACF1, MANF, MAP1B, MAP4K4, MAPK6, MAPRE1,
MCFD2, MCL1, MET, MICAL2, MICB, MKNK2, MMP14, MORF4L1, MORF4L2, MPZL1, MSMO1, MSN, MT-ATP6, MT-ATP8, MT-CO1, MT-CO2, MT-CO3, MT-CYB, MT-ND1, MT-ND2, MT-ND3, MT-ND4, MT-ND4L, MT-ND5, MT-ND6,
MT2A, MTATP6P1, MTDH, MTMR2, MTRNR2L12, MTRNR2L8, MYH9, MYO10, MYOF, NACA, NAMPT, NFE2L1, NFE2L3, NFKBIA, NIBAN2, NOTCH2, NPC1, NPM1, NRAS, NRBP1, NT5E, NUCKS1, NUFIP2, NUP58, OTUD4,
P4HA1, P4HA2, P4HB, PAFAH1B2, PANK3, PDIA3, PDIA4, PDIA6, PFKP, PFN1, PGAM4, PGK1, PGM1, PHLDA1, PICALM, PKM, PLAT, PLAU, PLAUR, PLOD2, PMEPA1, PPIA, PPIB, PPIF, PPP1CB,
PPP1R15B, PPT1, PRELID3B, PRPF38B, PSMA3, PSMA5, PSMA6, PSMB1, PSMB2, PSMB7, PSMC2, PSMD11, PSMD2, PTBP3, PTGES3, PTK2, PTPN14, PTPRK, PVR, PXDN, RAB31, RAC2, RAD23B, RAN, RBPJ,
RC3H2, RCAN1, RCC2, RCN1, RDH11, RHOBTB3, RHOC, RMND5A, RNASE12, RPL7L1, RPN1, RPN2, RPS24, RRBP1, RTN4, S100A10, S100A11, SAA1, SAA2, SCARB2, SDC4, SEC61A1, SEL1L, SEMA4B, SERBP1,
SERINC3, SERPINE1, SERPINH1, SFXN1, SH3BGRL3, SHC1, SLC16A3, SLC1A5, SLC20A1, SLC22A5, SLC25A5, SLC2A1, SLC2A3, SLC37A2, SLC39A7, SLC43A3, SLC6A6, SLC7A1, SMAD3, SMURF2, SQSTM1, SSH1, SSR1, SSR2, SSR3,
STAT3, STC1, STIP1, STK38, STK40, STT3A, STT3B, SUCO, SURF4, SYNGR2, SYNJ2, TAGLN2, TCP1, TFRC, TGFBI, TGFBR1, TGFBR2, THBD, TIMP2, TM9SF3, TMBIM6, TMED10, TMED2, TMED5, TMED9,
TMEM245, TMEM87B, TMSB10, TNC, TNFRSF12A, TNPO1, TNRC6A, TOMM20, TOP1, TPI1, TPM4, TRAM1, TRIM16, TRIM16L, TRIM8, TRIO, TSR1, TWF1, TXN, TXNDC5, TXNRD1, UBE2K, UBE3C, UBQLN1, UHMK1,
VCL, VCP, VDAC1, VEGFA, WBP2, WDR1, XPOT, YOD1, YWHAB, YWHAE, YWHAG, YWHAZ, ZBTB38, ZC3H12A, ZFAND5, ZFP91
